Gene set: Monuron 8800 rat GSE51163 sample 2465
Species: Rattus norvegicus
Database: Enrichr library Drug Perturbations from GEO
Study: GSE51163
Set type: genes differentially expressed after treatment with a drug or compound
Resource: http://www.ncbi.nlm.nih.gov/geo/

Up-regulated or higher (363):
Opn3, Zfand1, Slc43a2, Rad52, Hyi, Arl2, Invs, Vegfb, Sh2d4a, Bcat1, Zfp341, Sfxn1, Mdfic, Fbxo4, Gpm6a, Dynlt2b, Aldh18a1, Lias, Caprin2, Fbxl8, Tceal1, Ppp1r15a, Nnmt, Tmem256, Mmachc,
Slc12a8, Nr1d2, Trim45, Pdgfrl, LOC100912383, Aldh3b1, Des, Nat8b, Bend6, LOC100912996, Atf5, Mgst2, Trpm4, Creb3l1, LOC102556004, Lysmd1, Mmp28, Inhbe, Ddit3, Fbxo15, Dnai7, Gid4, Arhgef9, Klf15, Dennd4a,
Zkscan1, Thnsl2, Ikzf2, Tcea3, Gsta1, Fbxl4, Atg10, Serpinb1a, Ring1, Ptgs2, Herpud1, Tsx, Spin1, Gtpbp2, Galm, Rars2, Lars1, Ccdc62, Purg, Tnni3, Ifitm10, Cds2, Zc3h8, Ephx2, Myl9,
Eif4ebp1, Trnp1, Zfp775, Tmeff1, Sesn2, Dtwd1, Praf2, Serpine1, Aptx, Kcnd1, Gng8, Cebpg, C8h11orf71, Atf3, Ap5s1, Mtg1, Nudt18, Trib3, Tspyl2, Akr1b15, Cd44, Mthfd1l, Lypd8, Kcns3, Dynlrb2,
Pgam2, Pex11g, Coq10a, Lrrc51, Sec16b, Hint3, Tgfb1, LOC100362824, Usp11, Slc29a1, Asns, Ctbs, Slc7a5, Angel1, Iqcc, Popdc2, RT1-DMb, LOC100364879, Chac1, Naglu, Padi3, Slc7a11, Slc25a33, Mamdc2, Them4,
Phf7, Chlsn, Slc68a1, Tmem35b, Nupr1, Steap3, Trim34, Scn1b, LOC100360671, Tcea2, Cav2, Lrrc8d, Epb42, Phlda2, Fgf21, Sars1, Shld2, Alkbh3, Fxyd5, Casp12, Slc38a9, Eps8, Adamtsl4, Slc6a9, Ppp1r35,
Zcchc7, Fggy, Prmt6, Ccnd2, Stbd1, Tatdn3, Proser2, Dusp19, Lyrm1, Otub2, Prorsd1, Aox1, Lyplal1, Smim13, Osgin1, Clmb, Tmco6, Sema3b, Hddc3, Rwdd3, Cda, Gadd45a, Psmb8, Chchd6, Fxyd1,
Spon2, Ccdc106, Itga2b, RGD1565184, Uap1l1, Klhdc1, Prepl, Pierce2, LOC100911836, Polg2, Znf846, Mr1, Psca, Mettl22, Cog5, Adam9, Selenon, Acad10, Adgrg1, Slc16a6, Snapc5, Zfp597, Wars1, Cdv3, Akr1c19,
Oxld1, Pla2g4a, Siah2, N4bp2l1, Rhbdf2, Vegfa, Tmem62, Hapln3, Klf9, Mib2, Slc22a18, Slc7a7, Cdkl3, Tm6sf1, Eprs1, Cth, Ccdc17, Arg2, Phykpl, Nek5, Tinf2, Cyp1a1, Nudt6, Col1a2, Sspn,
Atp6v1c2, Vamp4, Uckl1, Ramp2, Nfil3, Trdmt1, Timp3, Pcsk4, Zc3h6, Rnasel, Comp, Slc7a1, Immp2l, Atf4, Nrn1, Hebp1, Gpt2, Clic3, Shmt2, Ypel4, Slc17a5, Nhej1, Pusl1, Cetn4, Gars1,
Dhx58, Fahd2a, Dus2, LOC100366119, Cys1, Ccdc159, Cbr4, Rhebl1, Gnb5, Cry1, Glrb, LOC102546594, C15h14orf93, Stradb, Pgd, Slc3a2, Zfr2, Tnnc1, Mars1, Manea, Hmgcs2, Dbp, Poc5, Tatdn1, Usp2,
Emp2, Bphl, Smim1, Per3, Rft1, Cc2d2a, Fnip1, Rab9b, LOC100910406, Ifi27l2a, Spag4, Pck2, Jdp2, Rhobtb1, Col8a2, Pycr1, Haghl, Shbg, Smagp, Grb10, Nr1d1, Hey1, Atg14, Hacd4, Rsph3,
Isg20, Klhl5, LOC501476, Lamb3, Supt3h, Kcnip3, Mthfd2, Echdc3, Sp140, Acta1, Tmem204, Crabp2, Hcfc1r1, C10h17orf58, Gfm2, Vash2, Fam120c, Prpf40b, C1qtnf1, Sod3, Cab39l, Cyp2u1, Micall2, Rfxank, Pus7l,
Nubpl, Rdh14, Saysd1, Runx1, Slc50a1, Cfap100, Rell2, Xpa, Tmem86a, Smarca1, C1qtnf5, Styxl1, Ntpcr, Rnf180, Mras, Zfpl, Lama3, Acad11, Pdlim2, Nek1, Angptl2, Adhfe1, Nmnat3, Eno2, Rragd,
Yipf2, Casp4, Ca11, Tmem265, Rusf1, Osbpl6, Slc4a7, Agtrap, Vldlr, Clybl, Ribc1, Zfp524, Per2

Down-regulated or lower (237):
Abcg3l1, Adamts10, Alg13, Amigo2, Ankrd37, Ap1b1, Apbb3, Apol9a, Arfgap1, Arhgap35, Asf1b, Atg2a, Axin2, Bmp2, Ccdc92, Ccne1, Ccnf, Ccnyl1, Cdadc1, Cdc42ep2, Cdca3, Cdca7, Celf5, Cenpe, Cenpw,
Chaf1a, Chst2, Clspn, Cmtm3, Col14a1, Cotl1, Crmp1, Ctf1, Cttnbp2, Cul4b, Cxcl1, Cyp2c7, Dact2, Ddx11, Ddx39a, Ddx46, Ddx51, Depdc1b, Dhodh, Dhrs1, Dhrs4, Dhx9, Dnaja1, Donson, Dusp1,
Dusp6, Dyrk3, Dzip1, E2f6, Edn1, Eeig2, Eipr1, Eloc, Emc8, Eomes, Ercc6l, Espl1, Eva1a, Exog, Exosc5, Fadd, Fahd1, Fam13b, Fam222b, Fasn, Fastkd5, Fbxl15, Fbxo9, Fen1, Fmnl3,
Fzd3, Gatad2a, Gca, Gins3, Gk, Gxylt1, HIST1H2BH, HIST1H3F, Hexim1, Higd1a, Hmgn5b, Hnrnpa2b1, Homez, Hoxa5, Hoxc5, Hsbp1, Hsd17b7, Hspa4, Isg15, Jpt1, Kcnj14, Kntc1, Krt10, Kti12, Lancl2,
Ldha, Lmnb2, LOC100125371, LOC100911961, LOC100912470, C13h2orf76, Ubap2l-ps1, Tigar, LOC679885, Tp53rka, Srrt, Spaca6, Tedc1, Lrrc1, Map2k4, Mbd5, Mcm7, Med22, Mfsd2a, Mgat1, Mios, Mir23b, Mlf1, Mon1b, Mpnd,
Mrpl49, Mx2, Mxd3, Mxd4, Naa40, Narf, Nasp, Nat10, Ncbp1, Ncln, Ndc80, Ndn, Neto2, Nfyc, Nol12, Notch1, Ca1, Nup85, Oas1a, Oas1i, Osr2, Pcdhb21, Pcdhb22, Pclaf, Pcyt1b,
Pdk1, Pet100, Pgp, Phb1, Phlda1, Pih1d2, Pik3r3, Pola2, Prdm4, Prpf4b, Prss45, Ptrhd1, Pvr, Rbm4b, Rbmx, Rfc3, Rflnb, Prmt2ip, Bfar, Erhl1, Dorip1, Resf1, Sult1c2al1, Lypd10, Rimkla,
Rrm2, Rrp12, Rrp8, Rsrp1, S100a3, S1pr5, Sack1d, Samhd1, Scrn1, Sf3a1, Sfi1, Sfpq, Sigmar1, Slc10a4, Slc4a2, Slc7a9, Snhg4, Snn, Snrpa, Snrpb, Sntg2, Sqle, Srd5a1, Srsf1, Srsf2,
Srsf3, Srsf6, Stat5a, Szrd1, Taok2, Tardbp, Tatdn2, Tek, Tent5c, Tesk2, Tfrc, Tgif2, Timm10b, Tmem222, Tmem50b, Tmem97, Tpcn2, Tpi1, Tprg1l, Tprkb, Tprn, Trappc2, Trim21, Trip13, Tslp,
Tsr2, Ttc22, Ttc33, Ube2k, Utp14a, Wdr6, Wfdc6a, Wrap73, Yrdc, Zfand2a, Zfp758, Zfp874b
